Organism: Homo sapiens
Source: Harmonizome dataset Carcinogenome Chemical Perturbation Carcinogenicity Signatures
Set type: small molecule perturbation
Association: gene-small molecule perturbation associations by differential expression of gene following small molecule perturbation
Measurement: gene expression by L1000 assay

Increased expression (7):
USP7 TP53BP2 CCNA1 CXCR4 SESN1 FBXL12 GNA15

Decreased expression (8):
COPS7A, CDC25B, DECR1, COTL1, CHORDC1, HERPUD1, PCCB, RBM34

Gene set: CRCGN016_MCF10A.TP53.M_24H:B07
3,3',4,4'-tetrachloro-1,1'-biphenyl 95.43 um perturbation at 24 h in MCF10A.TP53.M (Carcinogenome)
